Organism: Homo sapiens
Source: BioGRID ORCS
Library: Avana (CRISPRn, knockout, Cas9)
Format: Pool, negative selection
Genes scored: 17670
Analysis: CERES
Hit criterion: Score.2 (FDR) < 0.05
Study: Meyers RM (2017), PMID 29083409

Hits (2044):
SNRPD1, PSMA1, CCT3, EIF2S1, SMU1, YARS1, PSMA6, SARS1, RAN, UTP4, PSMD14, PSMA2, POLR3A, DYNLRB1, CDC123, GINS2, SNRPF, CDK7, POLR2E, PSMB5, PSMB3, PHF5A, SNRNP200, PSMA3, EEF2,
POLR1C, VCP, ATP6V1B2, POLR2L, NARS1, RPS17, UBTF, CDK1, NEDD8, CHEK1, PSMD7, ATP6V0C, YRDC, POLR2B, PAFAH1B1, TRMT112, CHAF1B, VPS25, UTP15, DBR1, MASTL, PRPF19, DONSON, MAK16, MYC,
KPNB1, BUB3, AURKB, KIF11, WEE1, PSMA5, ALDOA, HNRNPK, DTYMK, XPO1, CENPN, ECT2, PSMA4, LYRM4, ETF1, RPL12, NUDT21, AIRIM, ESPL1, GGPS1, SS18L2, TBC1D3C, PWP2, CDC23, COPB2,
ATP6V1F, SF1, TRNT1, LSM2, SRBD1, RUVBL1, TARS1, RPL14, RRM2, COPA, SDE2, FARSB, XAB2, PDRG1, SPC24, INTS11, WDR43, SRSF2, RFC3, CDIPT, GUK1, PPWD1, RPL37, ANKLE2, SNU13,
DPAGT1, RPL18, RABGGTB, NCBP2, MTBP, RNGTT, RCC1, SNRPB, DDX55, CIAO1, RFC2, DTL, TOP2A, DDB1, RPS20, TUBB, MCM5, CCT4, SYS1, SEC13, SNRPA1, NELFB, RABGGTA, SF3A1, SNRNP25,
RRM1, POLE, ALG11, ARIH1, RPS11, DDX56, NXT1, CARS1, SF3B4, RPS16, SBDS, CDK9, PRPF8, ARL2, PFDN2, SOD1, PSMD13, U2AF1, NEDD1, NIP7, POLD3, CLNS1A, TXN, IMP4, TXNL4A,
NUP133, PSMD4, LUC7L3, ISCU, SPOUT1, NOP58, CDC45, POLR3H, PLK1, SF3A2, RBM14, PRC1, PRELID1, PUF60, GPN1, ATP1A1, ANAPC11, GINS1, TRAPPC3, CDC16, RPL23, UBL5, DDX49, MIS18A, WDR82,
DNAJC17, POLR3B, TIMM10, ATP2A2, ELOB, BUD23, UBE2N, NCAPG, NAA50, RPL10A, KARS1, TONSL, MMS22L, MAD2L2, SEH1L, SAE1, RACK1, URB1, SRSF3, HSPA9, DCTN5, PMPCA, NCBP1, DUT, YJU2,
MTREX, RPS6, COPB1, FAU, ACTR1A, RPS15A, RPS9, NUTF2, RSL24D1, SNRPE, TUBG1, RAC1, PCNA, NUF2, GAPDH, RPL11, SSU72, AARS1, RRP12, CIAO3, SMC2, LRR1, ITGAV, ATP6V1G1, RPL8,
RPS13, CDCA8, PGD, RFC5, DHX37, RPS29, WDR12, EIF3CL, UBE2M, USP5, RSL1D1, RPL27, PRMT1, BUD31, AK6, PELP1, PRPF38A, CHMP3, PCBP2, MCM2, FBL, SF3B3, ERH, LONP1, COPS5,
EIF1AD, DYNC1I2, RPL17, GINS4, PSMB4, COPG1, EIF3I, GPN2, NUP85, SRP14, RPL7, SLC39A7, TOMM22, HAUS5, ABCE1, PSMG4, POLR2A, MED8, SF3B5, POLR3K, TTC27, CPSF4, RPL4, SNRPD2, TUBGCP2,
ZPR1, EIF4A1, RPLP2, CSE1L, PSMC3, FEN1, DDX10, WDR18, RPL19, INTS9, U2AF2, RPL18A, POLR1A, BUB1B, CHMP6, NUP43, MCM4, RPA1, POP5, DHDDS, RAE1, KIF18A, METTL16, QARS1, RBM22,
CNOT3, RPE, WDR55, BYSL, RPA3, DDX54, MRTO4, PSMB2, MTOR, PLK4, RNPC3, INTS3, IARS1, MCM7, EIF3A, OSGEP, BIRC5, TSR1, UBE2I, PKM, POLR1B, HARS1, TIMELESS, SRSF11, CTCF,
EIF4A3, PSMA7, PSMD6, BRF2, PRPF31, POLR2D, RPP21, CHAF1A, NMD3, GSPT1, IMP3, WDR77, XRCC6, POLR2C, WBP11, AFG3L2, EIF2B3, AFG2B, CHMP2A, NIFK, SPC25, SNRNP35, MVK, ATP6V0B, SRSF7,
IARS2, ILF3, RPLP0, DHX15, LSM7, CWC22, INTS1, SNRPG, TCP1, NSF, PSMD3, POLR2J, SRP54, TUT1, ANAPC2, CRCP, CDC42, TRRAP, NPLOC4, RPL24, ZMAT2, ARMC7, MCM6, SMG1, CPSF1,
PSMB6, NUP93, THAP1, NXF1, NSMCE1, PPP2R1A, EIF5, BANF1, FOXD4, HNRNPH1, IPO11, RPL5, WDR24, WDR74, RUVBL2, PRPF6, PRMT5, POLR2I, CHCHD4, ATP6V1A, YKT6, USP36, NFS1, PHB1, GTPBP4,
TOP3A, LTO1, CDC7, TANGO6, TAF1C, NOL10, MED30, CDC27, NAT10, PPAN, CCT2, SCAP, EIF2B2, INCENP, COPS3, TTK, POLD1, EIF3B, CCND1, CENPK, VARS1, ACTL6A, EIF5A, WDR5, PRELID3B,
FCF1, SFPQ, RPS24, TOMM20, NOP56, LSM8, RPS28, POLR2G, RPL9, ILF2, DHX8, SNAPC5, DYNC1H1, TRIAP1, ROMO1, ALG1, ANAPC4, RANGAP1, COPS6, CDC20, RBBP5, TBC1D3H, PCID2, PDCD2, RPS8,
CENPW, RAD9A, HAUS1, CKAP5, PSMD11, NOP2, SEC61A1, PHB2, LETM1, SMC6, CDC5L, METTL14, MFN2, PABPC1, UBR4, POLE2, DDX41, RAD51, DHPS, SLU7, SLC2A1, TBCB, TRAPPC4, ORC6, CHTF8,
UTP20, SRRM1, SF3B1, POLR3F, ALG2, NOP10, EXOSC8, UBA2, AHCTF1, DCTN6, ELP3, SNRNP27, TRAPPC1, GARS1, NDC80, TOE1, RPL7A, SBNO1, PIK3C3, UBA3, CNIH4, RPS19, RPL31, THOC7, SUPT6H,
SNRPC, ACSL3, CCNA2, RPL38, ZNF830, TBCD, MIOS, NOB1, KRAS, RPS27A, NACA, AURKA, CLP1, SRP72, KANSL3, RPL32, POLR1H, WDHD1, TOMM40, SNF8, HSPE1, GEMIN5, TBL3, HSPD1, TAMM41,
ANAPC1, CFAP298, DDX42, NAE1, NMT1, CPSF2, PSMC5, RBM48, ISY1, KRR1, RBMXL1, PREB, RTCB, HNRNPL, PSMB7, VPS28, CPSF3, DARS1, DPH3, CCT8, SNW1, WDR75, CSNK2B, RBM25, TICRR,
GEMIN6, NHLRC2, SSRP1, PPP4C, SNAP23, RPL3, TPI1, SNRNP70, BANP, RPL13, OIP5, ZMAT5, RNMT, HYOU1, PDCD11, SENP6, HSPA5, EIF3G, TRAIP, DMAP1, GMPPB, NUP98, LSM5, CCT5, GPN3,
RBM19, COPZ1, PFDN6, CUL1, DNAJC11, YARS2, RPAIN, ZC3H18, NOL9, PES1, SKP2, FDXR, DNM1L, UROD, ELP1, ELP5, VHL, PRPF38B, BRIX1, NAA15, PRIM1, PAM16, TIMM44, CENATAC, NSA2,
NCAPH2, DNAJA3, PMPCB, NDOR1, PI4KA, RBM8A, RPL23A, BORA, URI1, CDC73, TTC4, RPAP1, ELP6, EXOSC6, CIAPIN1, SMC3, RPS25, SYMPK, RPL35, CDC37, TMA16, ARHGEF7, TKT, MED11, PSMD2,
BCAR1, ST20-MTHFS, TUBGCP4, RARS1, SAP18, RACGAP1, VMA22, HDAC3, MDN1, PTPMT1, EEF1A1, SNAPC1, DNAJC9, HMGCS1, PPP1R12A, CDT1, IPO9, PPA1, WNK1, GRPEL1, RBBP8, FERMT2, TPX2, WARS1, MCM3AP,
RPS18, HEATR1, GTF3A, CDK2, RPL27A, MARS2, ZNF492, FAM25G, SASS6, MSTO1, XRN2, ZCRB1, PCBP1, RPS14, RBBP4, UTP3, PELO, TRAPPC8, RPTOR, WDR7, SART3, URM1, DOHH, ALG14, DHX33,
CIAO2B, GINS3, COPE, UQCRH, TRAPPC11, JAZF1, SHQ1, RAD51D, DAD1, FNTB, RFT1, H3C15, CHERP, HIRA, EPRS1, RPL37A, RPS12, EXOSC2, EFTUD2, DDX18, FARSA, FBXO5, NUS1, PPIE, GTF2H4,
PAK1IP1, EXOSC5, PTK2, RPS15, UPF1, EIF3E, SUPT16H, TRAPPC5, RPP14, INTS5, HSPE1-MOB4, ELL, KRI1, ECD, DNM2, MRPL21, SEC61G, RPL15, PSMC6, GTF2B, TNPO3, RPS23, ZBTB35, RAD17, SMARCB1,
SNAPC2, PSMG2, SPRTN, MAD2L1, EMC7, ACTR2, RRP1, EIF3D, HNRNPM, NAPA, TSEN54, TSPYL5, KRABD5, CRNKL1, WDR3, IPO7, RMI1, PSMC4, LSM3, COPS4, RMP64, VPS41, EFL1, RRN3, POTEG,
CCAR1, POLR1F, RPL26, MAT2A, NOC4L, PPP1R10, MPHOSPH10, TAF1B, RPA2, MCM3, RPLP1, PRPF40A, TAF6, MBTPS1, EIF3M, SETD1A, PSMC1, NDUFS5, HNRNPC, H2AX, LSM6, PMF1, TINF2, ACTR6, GMPS,
CSTF1, POLR3C, GPS1, KIF23, SRF, GPI, NUP160, TBCA, GTF2E1, RTF2, NOP16, XRCC3, RBBP6, SACM1L, SKIC8, PRPF4, TTI1, MARS1, COPS8, BMS1, KAT8, NVL, NSMCE3, EBNA1BP2, VPS18,
SPCS2, NUBP2, NRF1, SKA3, VPS51, ESS2, MIS18BP1, ATP6V1C1, KTI12, NCAPG2, HK2, METAP2, SNAPC4, SRSF1, CHD4, CCNH, SF3B6, CYCS, ELP2, MICOS10, UPF2, FDPS, ELMO2, MED22, TELO2,
GNL2, SPDYE1, DDX47, RPS7, PABPN1, ADSL, SLC7A6OS, NCAPD3, CTDP1, SAP30BP, YEATS4, PSMD1, FLII, RBM39, PPP1R8, NOP14, AQR, HNRNPU, NRBP1, KCTD10, RPL36, ZNF207, CCT6A, ELAC2, EIF6,
CHMP4B, CENPA, SYF2, DDOST, DHFR, NHP2, ZNF559, EIF4G1, ENO1, RPN1, SKP1, WDR73, PRPF3, ANKRD20A2P, BRD4, ZNHIT2, RTTN, EIF4B, NOC3L, PNPT1, LSM4, TFRC, GRB2, TBCC, DDX11,
CDC6, MRPL33, DDX5, STRAP, EWSR1, MVD, RAD21, RPP40, POLA2, DDX59, SMG5, PMVK, SNRPD3, UBE2L3, TTF2, NBEAL1, NDUFAB1, SMG6, THOC1, MRPS21, GTF3C6, CTPS1, SON, NOP9, TARS2,
STX5, THOC3, SPCS3, RPS5, GNB1L, NUP205, VPS13D, SNUPN, PGAM1, TOPBP1, RRS1, DHX9, POLR1E, ARCN1, USPL1, TLN1, GJA3, ZBTB11, PSMD12, SMN2, MLST8, INTS4, RNF8, BCLAF1, DDX23,
CEBPZ, DYNLL1, PSMG3, ATP6V1E1, WDR70, POLR2K, PGS1, DCTN2, COASY, GFER, RPF2, CINP, GNL3, EIF4E, TXNL4B, SCFD1, LSM10, PSMC2, PCYT1A, HJURP, CTU2, THOC5, TIMM13, DR1, EEF1G,
RPP30, TRMT5, RNF168, ADSS2, ATP5F1B, EXOSC4, PXN, NUBP1, EARS2, GRWD1, IPO13, VIRMA, UFD1, PLA2G10, SRP9, HMGN2, MRPL43, GTF2H1, EXOSC10, VRK1, CDAN1, TSG101, MRPL39, VMP1, RIOK1,
RPS3A, GTF3C1, TUBGCP5, LTV1, SUPV3L1, CDK6, C9orf78, MOCS3, TUBGCP3, DSN1, NLE1, RPP25L, ATP5F1D, DNAAF10, MMS19, USE1, EIF3F, NUP107, VMA12, AQP7, SCD, USP8, CCNK, INTS7, PPARGC1B,
CHORDC1, CMIP, EIF2B1, FMC1-LUC7L2, MRPL10, MTPAP, SRCAP, TIMM9, ORC1, ITGB5, GTF2E2, SMC4, RRP7A, NBAS, PSMG1, CMPK1, EP400, POLR3E, GTF2A2, NOL6, ATF4, FXN, MFAP1, SPDL1, PCF11,
CRKL, AHCY, STK11, HSD17B12, YEATS2, THG1L, PPIL4, PTPA, MED6, CMTR1, NOL11, LSG1, STX18, FAF2, NELFA, GTF2H2C, CTR9, IFITM3, VPS45, PWP1, SEM1, STXBP3, RPS2, ACTR10, XRCC5,
XRCC2, CDK11A, MED4, SIN3A, MRPL57, CEP131, ZSCAN20, ORC5, OR1J1, AARS2, LAMTOR3, H2BC11, MRPL53, SUMO2, RARS2, ETFB, EXOSC7, HSCB, MIS12, DDX20, UTP18, CHGA, PFN1, SF3B2, GPHRA,
RAD51C, EPN3, MRPL55, PPP1R7, KCMF1, POP1, MRPL49, DDX51, POLD2, ACTR8, RIC1, ZNHIT6, CPSF6, CHCHD1, DDX19B, H2BC14, ZCCHC9, RFC4, HAUS3, SETDB1, TEDC1, RPS3, CRLS1, PAF1, PI4KB,
CAPZB, ATR, UQCRC2, RNPS1, COG3, UTP23, RANBP2, IFITM2, TAF7, METTL3, SMC5, NELFCD, RNF20, PLRG1, NUDC, MRPL4, SF3A3, EMC3, PPP6C, CACTIN, NFYB, ZC3H8, ARFRP1, ATP6V1D, GALP,
PARN, VPS35, HAUS6, TTI2, TUBA1C, PTBP1, YBX1, CWC27, MRPL45, MYH9, AIP, TOP1, MRPL12, USP39, KIN, RPL34, CDCA5, DDX24, ALG1L1P, WDR33, GTF3C2, E4F1, RPL7L1, ILK, LRPPRC,
SGO1, PDE4DIP, TMED7, ATP5ME, NRDE2, MRPS14, GLE1, SNIP1, TCOF1, NUP214, EMC1, TPRKB, SNAPC3, CAND1, HAMP, GFM1, CTNNBL1, PIK3R4, RIOK2, POLR2F, PSMB1, USP37, WWTR1, CNN2, NOC2L,
ERCC2, NUP62, GOSR2, SUPT5H, HEMK2, RPL36AL, ARMC5, MEPCE, CENPH, ATP5F1E, SLC4A7, DHX16, EIF2B4, TERF2, RUMY2, SUGP1, NDC1, CUL3, OTOP1, PTPN23, MRPL34, TAF1A, CCNB1, MRPS35, ATP6V0D1,
UTP6, PPP1R11, KAT5, MRPL41, GOLGA6A, SRRM2, SMARCE1, PAXBP1, MED18, ZFP90, TFB2M, CBX1, ORC4, FIP1L1, H2BC4, AHCYL1, PPP1R2, TIMM29, ADRM1, VPS33A, POGZ, STRIP1, U2SURP, ANAPC5, CSTF3,
TAF2, TFIP11, NAA35, RHEB, MED26, KIF14, SARS2, LARS2, AFG2A, HAUS8, BRF1, SAMM50, METTL1, LAMTOR2, TRA2B, INTS8, PPY, SRSF6, HYPK, EIF4G2, ERCC3, ZBTB17, NCAPH, SLC35B1, ATP6V1H,
MRPS27, COPS2, RBM17, CUL2, TIPIN, MRPL16, ANAPC10, NFYC, GMNN, DSCR4, AKIRIN2, PRDX1, UBA52, PYROXD1, PSAT1, NAPG, BARD1, LRRC37A3, IK, GEMIN4, MRPL20, EEF2KMT, H2BC13, COX17, PPP2CA,
NDUFB3, RGPD6, POLR2H, DIS3, HAUS4, CCDC174, CKS1B, PSME1, SPATA31A6, MRPS6, CTC1, MRPS12, MRPL32, HLA-C, IYD, PTCD3, TFDP1, ATP5MF, GET3, YAE1, TEN1, TIMM17A, LINC03124, TMEM258, INTS6,
MAX, THOC6, MRE11, OR8D1, ADAT2, PRORP, PGP, SLC7A8, DCTN4, GEMIN7, RPIA, EIF3H, AGAP6, MYO1H, MED17, OR7A10, NPIPA5, ESF1, GTF2H2, ZNG1B, TPT1, LSM11, NOL8, OR2T3, TMED2,
SDHB, SDC1, 729574, SRSF10, RPL6, NCKAP1, NOTCH2NLA, HARS2, LCE1C, HOXD13, MRPL54, MRPS34, VPS54, RRAGA, MAU2, ISG20L2, TMED8, PUM1, STIL, DNAJC19, MRPL28, RPL17-C18orf32, TP53RK, PTPN1, DCTN3,
OSTC, COG2, RPS21, MRPS23, MRPS24, SLC25A26, TUBA1A, FOSL1, POTEC, STUB1, PHAX, ATP5F1A, NUCB1, SRP68, CHMP5, BNIP1, GLMN, DOLK, RBAK-RBAKDN, OR7D4, IMPDH2, QRSL1, MRPL14, RAB18, WSCD2,
PNN, MRPS16, CCDC86, NUCLEOLIN, HMGCR, BRCA1, PDPK1, NSMCE2, OR5K2, SLC38A7, MRPL13, ARF4, TSEN2, ZNHIT3, UTP25, POLRMT, DCLRE1B, CENPT, PPIL2, POP7, PKMYT1, RCL1, ARPC4, H2AC12, CLTC,
DHX36, TEX10, HECTD1, SYT1, SFSWAP, ORC3, PNKP, MRPL15, PSMD8, GTF3C4, GOLGA8K, CFD, RICTOR, WTAP, NSUN4, MED20, ABCF1, EXOC3, LURAP1L, BCS1L, PPAT, BRCA2, MTG2, RNF40, KRTAP4-2,
RCC1L, VPS52, LARS1, BUB1, HINFP, ACTB, DIMT1, OR7A17, TEDC2, INTS14, BAP1, COX7C, MRPL27, CCT7, CEP55, CHTOP, YTHDC1, TPP2, RTRAF, SRP19, JUN, INTS2, PRKAR1A, LENG8, GOLGA6L6,
SURF6, MRPL38, NUP88, SRFBP1, CNOT1, CYFIP1, ATRIP, NAA20, SUGT1, GTF2H3, SDHD, EGLN1, PPRC1, RPS27, COP1, CADM4, GLRX5, COG7, HUS1, CHTF18, FDX2, NUP54, VARS2, PDCD6IP, PPAN-P2RY11,
BDP1, INTS15, ZFP69B, COX5B, DSCC1, VPS72, NDUFA8, YPEL5, URB2, NPAT, NOL7, MNAT1, ZFP36L1, RPAP2, TARDBP, CEP152, DDX21, PLEKHG3, MRPS9, BRAT1, LIN54, IFT70A, NAA25, BOP1, MRPL50,
OLFML3, MRPS22, NCAPD2, CFLAR, AATF, TRPM7, ZNF317, ZNF676, SART1, EIF5B, CDC40, OR4C6, KLC2, MRPS11, ZEB1, AASDHPPT, ISCA2, GBF1, SMG7, STRN, CCDC59, RBM28, PITRM1, COA7, AP2M1,
ADAT3, ATMIN, UBC, ARPC3, SDHAF2, COX6C, ATP5PO, ZFC3H1, DCPS, NUDCD3, SDAD1, DDX19A, RRP15, ACIN1, H3C13, EXOC1, POLR3D, EXOC5, EIF2B5, DNAJC8, GPR17, POLG, RPN2, ARRB1, TTC1,
FAM86B1, H2AC6, LSP1, NPM1, PKN2, MGRN1, ACTR1B, NUP58, TRIR, NOM1, C3orf38, XPOT, NDUFA11, SRRT, DAP3, OGDH, ARID3A, NPIPA1, MRPS10, NR2C2AP, CCP110, TPR, DPH6, DDA1, BCAS2,
PPP1CB, CFDP1, TBC1D3B, ARPC2, SLC9B1, ATL2, NOL12, NSL1, ALYREF, SLC20A1, NPHS1, WDR26, ST20, CXCL14, PALB2, ANAPC15, MRPS5, FAM32A, GCN1, SDHC, RTEL1, MRPS25, DDX6, HSP90B1, METTL17,
WBP1L, ASNS, TIMCC, RBM4, H2BC6, OR4F4, TDP2, WDR4, EPC2, TWNK, PRKRIP1, TUBE1, TICAM2, DDX1, EXOSC9, TADA2A, CENPE, TUBD1, GNB1, PRDM10, CDK13, COX5A, GOLGA6L1, BTF3L4, KNL1,
KCNA10, KDM8, GTF3C5, ZNF284, TRUB2, UTP11, DDX52, SLBP, H2AC20, MRPL22, PPP1CA, SETD2, GPR61, ZNF254, ASB4, TUBB8, ARID2, CHD1, CTBP2, LAMTOR1, RTF1, ITGB7, UQCRB, CENPC, MRM2,
ZNF253, H2AC8, LAMTOR4, LIN9, STX4, HGS, KRTAP5-7, OR1J4, MINDY2, TFAM, H2AC4, TMSB10, PDCD7, KANSL1, ARGLU1, FGF10, TYMS, MRPL36, RPRD1B, POLG2, PSD4, METAP1, GOLGA8N, MRPL2, MRPL3,
GTF2F2, AIDA, WDR59, TSFM, OR1D2, NBPF3, ANKRD11, TUBA1B, NBPF11, UNC45A, KLHL11, MST1, CBLL1, UFM1, SDHA, ATP5F1C, FARS2, FBXO42, FNTA, VEZT, MRPL30, KMT5A, ACOT12, ALX3, FBXW11,
TAF8, DLG1, SOD2, KATNB1, COG4, PPP6R3, NDUFB4, MYADM, MRPL44, TUFM, RHOA, RNASEH2C, NPEPPS, NDUFB7, MRPS2, MRPL23, ZNG1C, UQCRC1, RHOC, C1D, LARP1, SET, RPSA, TBCE, POMP,
CDK12, OPA1, SINHCAF, PYM1, FPGS, NDUFB9, TGS1, COQ7, TRIT1, RPL28, SERBP1, NDUFS1, KRT10, SNRNP48, ATP5PB, TMEM82, MRPL35, BTF3, CDK4, NDUFS7, ACLY, SLX9, GET1, MRPL18, SSB,
RNF14, GRSF1, NDUFS3, UNC50, TNNT1, ZNF382, ZC3H11A, SLC35G6, KIF20A, NUP42, RPL41, OR2M3, GGTLC2, LIMS1, OR4E2, KCNC3, RRAGC, POU5F1B, PPIA, CELF1, C19orf53, MRPL46, PABPN1L, TRAPPC2L, IDH3A,
H2BC3, CWC25, REV1, PPIH, HCRTR1, PAICS, ACD, SSBP1, MOG, ACTR3, IGSF3, SPTSSA, FNBP4, TERF1, MDC1, C19orf25, EIF1, PABIR1, CPOX, WDR46, DOCK7, TSEN34, PAK2, CEP192, PNISR,
SNRPA, TGFB1I1, CERS2, MED21, UBAP1, TAF10, NUP35, PIGB, MAEA, SRRM4, ANLN, EXOC4, RPL30, CLSPN, E2F3, EDAR, AGBL4, PGPEP1, NRBF2, RPP38, TMEM184A, EXOSC3, NGDN, MRPL24, SPDYE2,
RPUSD4, MRPL17, SMNDC1, H1-4, SLC7A5, GATAD2A, EED, FTSJ3, SEC61B, PRAMEF6, CRIPTO, RNASEH2A, SEPHS2, CEP85, SAP130, PPA2, HSPA14, COQ4, CEP43, NDUFB10, THUMPD1, HS3ST6, CRK, MTCH2, CTU1,
RAP1A, NFATC2IP, RPF1, MAPKAP1, COQ2, SMPD3, ZZZ3, MRPL19, BCL2L1, GCSH, ELOVL1, ZW10, EPC1, C1QBP, DDX39B, DET1, PGM3, CHMP1A, CHCHD2, NAF1, MIPEP, CRYAB, RGP1, MRPL9, ATIC,
PCDH1, SCAF4, FOXL2, CEPT1, DNAJC13, RRP9, UBALD1, ACTG1, OR4N2, ESPN, ZFP1, CENPS, REV3L, COG8, RRP36, PFDN1, MED7, EXOC8, DLG5, KANSL2, TUBB1, TM2D1, AUP1, DAZAP1, NDUFS8,
DCTN1, TRMT61A, WAC, BIRC6, FITM2, RGPD4, CIT, EXOC7, FCGR1BP, TAF5, PHGDH, ZNF442, GTF3C3, CYC1, PC, COG6, NPIPB5, PNO1, ATP10B, LINC03040, ZNF85, NUP155, FOXM1, OXSM, ACTR5,
MRPS7, TNNT2, ANAPC13, COG1, JTB, ING3, ZNF763, CARM1, NDUFA2, TMED10, DNMT1, RHOQ, ZNF728, CSDE1, PHF12, COX19, PPIAL4G, OR6F1, USP7, POP4, HAO2, SPRR2G, NELFE, NUDT4, STARD7,
RBM15, DEK, DHODH, SPG21, ZNF24, DNTTIP2, TUBGCP6, ZNF236, MARK2, POLR1G, MYBL2, CCDC159, PTCD1, STON1-GTF2A1L, CPAP, PPM1E, NDUFAF8, TUBA3D, INTS13, UBXN4, OR8A1, B3GNT3, BHMT2, TUSC3, EIF3J,
RBIS, GRAMD1A, EPS8L3, RBM42, OR51E1, INTS10, ZRANB2, HOXA11, DERL2, TRMT10C, PDZK1IP1, RPUSD3, RAPGEF6, NDUFC2, HAUS2, EMC4, CYB5B, TAF1D, OR2T5, HMGB1, CCDC78, WDR36, MRPS18B, RINT1, GDA,
VDAC1, DPY19L2, WDR25, IPPK, RBMS1, PDPR, EEF1B2, MRPL1, PET117, C16orf86, ATP13A1, ECT2L, ZNF679, MED28, GNB2, UBE2H, MCMBP, DDX27, PRAMEF17, TSLIG1, ABCB10, SGSM2, OGFOD1, RARRES2, CHMP7,
MRPL37, SMUG1, AAMP, CLDND1, FH, CLPX, CMKLR1, H3C11, COX4I1, ASH2L, ZNF14, UFL1, PRPF18, DBF4, MTERF4, TOMM70, OR4S1, SEC62, BCAR3

Screen: Cell-essential genes in UM-UC-3
To identify gene hits at an FDR < 0.05, ORCS estimated FDRs for the CERES Avana dataset using customized gold-standard positive and negative sets of genes. The custom positive set included genes essential in at least 90% of cell lines in both the CERES Avana dataset (PMID:29083409) and the 10 lines included in Bertomeu et al. (PMID:29038160). The custom negative set included genes essential in zero cell lines from one of the two datasets and in <=10% of the other dataset.
Cells: UM-UC-3 (Bladder Transitional Cell Carcinoma Cell Line)
Setup: Timecourse, 21 Days
Phenotype: cell proliferation
